# MECP2 KD MOUSE GSE47150 CREEDSID GENE 951 UP

Organism: Mus musculus (genes given as human orthologs)
Source: ChEA3 benchmark signatures
Content: genes that go up after a single transcription factor is knocked out, knocked down or overexpressed (GEO study)

Genes (198):
ABI2, ADGRL1, ADSS2, ANAPC5, ARHGAP33, ARL6IP1, ARL6IP5, AZIN1, BCAS1, CADM4, CCT3, CCT5, CD24, CDH11, CFL1, CNP, COXFA4, CRMP1, CSDE1, CYB5A, DDX17, DNAJA1, DNAJC7, DPYSL3, DYNLL2,
EEF1A1, EEF1B2, EEF1G, EEF2, EIF3F, EIF4A1, EIF4G2, ELAVL2, ENC1, FABP7, FAM171B, FAU, FLOT2, FNBP1L, FOXG1, FRMD4A, FUS, FYN, GABARAP, GAS5, GNG2, GPR17, H2BC13, H2BC4, H3-3A,
HMGN1, HNRNPA0, HOPX, HSDL1, IDH1, JPT1, KARS1, KDM2B, MAGEE1, MAP1LC3B, MARCKS, MBP, MCF2L, MT2A, MTPN, NACA, NAP1L5, NCAN, NDFIP1, NDUFA1, NDUFB7, NOP10, NPC2, NPM1, NREP,
OGA, OLIG1, OLIG2, P4HB, PABPC1, PDGFRA, PKIA, PPP1CA, PPP1CC, PRDX1, PRMT1, PRMT2, PSAP, PSMC2, PSMC3, RAB33A, RAB6B, RAC3, RACK1, RAP1B, RASL11B, RNF7, RPL10, RPL10A, RPL11,
RPL12, RPL13, RPL13A, RPL14, RPL15, RPL17, RPL18, RPL18A, RPL19, RPL21, RPL22, RPL23, RPL23A, RPL24, RPL26, RPL27A, RPL28, RPL32, RPL35, RPL35A, RPL36, RPL36A, RPL36AL, RPL37A, RPL38,
RPL39, RPL4, RPL5, RPL6, RPL7, RPL7A, RPL8, RPLP0, RPLP1, RPLP2, RPRM, RPS10, RPS11, RPS12, RPS14, RPS15, RPS15A, RPS17, RPS18, RPS19, RPS2, RPS20, RPS21, RPS23, RPS24,
RPS26, RPS27A, RPS28, RPS3, RPS5, RPS7, RPS8, RPS9, RUFY3, SBK1, SCARB2, SDC3, SHROOM2, SIRT2, SNHG6, SNHG8, SNRPD2, SNRPE, SNRPG, SNURF, SOX11, SPARC, SPTAN1, SRSF5, SSBP2,
TALDO1, TBCA, TBCB, TIMP2, TMA7, TMSB10, TPT1, TRAPPC3, TRIM2, TRIM28, TTC3, TTLL1, TUBB3, UBA52, UBC, UBE2D1, UBE2S, UBE3B, VIM, WDR7, YBX1, YBX3, YKT6
